# Effect Shp2 Hepatic Stellate GSE140110 1

Organism: Homo sapiens
Source: Enrichr library RNAseq Automatic GEO Signatures Human
Set type: genes differentially expressed between conditions of a GEO RNA-seq study

Up-regulated or higher (250):
EGFL7, STAMBPL1, EGR3, RAB3D, EVI5L, NDRG4, GALNT5, BMAL1, P4HB, CRIP1, ADIRF, GRAMD1C, SSC5D, CHST1, LDOC1, MMP10, VAT1L, FAM131B, AKR1B10, NHERF2, PTPRS, BRD3OS, DPF3, SRRM3, PPP1R10,
SLC16A4, MYORG, REEP2, TM4SF1, VAV2, CTC-429P9.4, PLEKHG5, CARD9, PROCR, MDFIC, EFHC2, PCSK5, ANKH, CLEC3B, HSPA2, MMP16, MICAL1, AC234582.1, GLCE, ST3GAL5, ITGBL1, IQSEC2, ANPEP, NME3, CHPF2,
STX1B, DBNDD1, DOK4, TIPARP, SEMA4B, WNT16, RECQL4, THBD, AREG, SPATA20, FXYD5, CD320, DALRD3, MYO1F, ELOB, MFSD6, SLC4A4, GSN, CORO2B, DIO2, ZDHHC12, FGFRL1, SOX9, DAGLA, TRAPPC5,
CD96, SNCG, BDNF, ID1, MRPL28, TPPP3, STK17A, SAMD14, ART3, SDHA, WLS, CRIP2, CAV1, RASA4B, COLEC10, PTGS1, SHANK2, FCHSD1, AK1, TRERF1, PNPLA6, NRGN, PMPCA, SH3TC1, MRPL41,
RAB26, PLOD1, SSH3, TBXAS1, SEMA3A, SLC37A2, PLOD3, CD248, ORAI2, SLC75A1, PHKA1, TSPAN13, LONRF2, RHBDF1, MUC1, NOMO1, NOMO3, C19orf53, UBA5, PLXNA3, PITPNM2, MTMR11, ITPRID2, VKORC1, DDOST,
AL513122.2, CPTP, ACE, BSCL2, CTXN1, MAN2B2, MUC12, IGFBP5, HMGA1, SALL1, F2R, UQCRC1, HPCAL1, NOMO2, PAQR5, LGR6, APCDD1L, PIEZO2, TCF7, CEND1, SERPINB1, CYP2S1, CNIH2, DGCR6L, HCN2,
ERMP1, ADAM15, DCC, CRAT, S100A13, PCDH9, LPIN3, GPR20, NICOL1, IRF2BPL, NOTCH3, DNASE1L1, P4HA3, WWTR1, PRRT3, SH3BGRL3, THBS3, NFATC2, ADAMTS1, P3H3, GSE1, DACH1, TMEM164, GLCCI1, SLC14A1,
BAIAP2, PYCARD, FNBP1, BOK, CYBA, IL13RA1, PLEKHG4, TNFRSF10D, BMP2, ITGA2, PRKAR1B, ID2, RASSF7, SPOCD1, INSC, PRDX2, LAMA5, TRIM46, MTATP6P1, SLC10A3, ARSJ, MMRN2, SELENOW, GAL, SLC17A9,
POLD4, SCGB3A2, DGCR6, CD99, SNX29, GALNT18, COL9A3, SHKBP1, ID3, KCNF1, KDELR3, SYT17, A1BG, ETFB, NLRP1, NPC1L1, TACC2, PLEKHB1, GABRE, GAS2L1, CCND3, AC129492.1, EDIL3, ACAD11, SHANK1,
ANO3, RPS6KA3, EREG, AGPAT2, EPN1, CALHM2, MAPK3, MZT2B, NPTX1, CD151, DNALI1, RPE65, RP11-100G15.7, RIN1, SFRP1, BCR, GNAI1, MAN2A2, IGFBP6, ZCCHC12, SSX2IP, IRS1, RNF152, HYAL3, NTSR1

Down-regulated or lower (250):
APOE, SUB1, CDH4, GPAM, CTHRC1, DRAXIN, MSR1, TTC9, AGT, IRF2BP2, BATF2, LAPTM4B, PATL1, ACSS1, ELOVL2, COL15A1, LMNB1, PLSCR1, TMSB4X, MME, TMTC2, CMPK2, HDAC9, MSANTD3-TMEFF1, IFI44,
ANKDD1A, MMP11, NRP2, HINT3, B4GALT5, IL32, FOXO3, DDX60L, TAC3, RHOQ, PLEKHO1, M6PR, MEF2C, PAMR1, MIA2, KANSL1L, PLXNC1, HAVCR2, HAUS7, DUSP16, CERT1, KCP, ETS1, SVEP1, CRYM,
ELN, P2RX4, TTC13, DMKN, RSAD2, IFNGR1, UBTD2, ABCA5, ZBTB41, TP53BP2, HERC5, LUM, PDP1, MAP3K1, ADAMTS9, CSF1, PLSCR4, EPAS1, IFIH1, SYNM, CPEB1, PFKFB2, TXLNB, MMP14, STX3,
GLRB, SH3PXD2B, ITPR1, RPIA, KIAA0513, RB1, TMEM87A, MEF2A, MTSS2, TAF1A, PARP8, TDP2, ABCG1, EIF1B, RAB27B, IFRD1, IFIT1, IFIT3, CRISPLD1, TMEFF1, MX1, GPNMB, FHOD3, GUCY1B1, WASHC2C,
NBN, CREG1, CDCA7L, STRN3, CMSS1, HDAC5, SLC30A1, SEC63, SNN, TGFBR1, SOCS1, SNX2, LRRN4CL, MAP4K3, WDHD1, P2RX7, MARCKS, BST2, ARNT2, HES4, IFI35, CYBRD1, H2BC18, PPM1K, EPSTI1,
DDX60, SPART, NPC2, CYP4V2, MTSS1, PHF11, SNTB1, BTN3A1, CLDN12, FGD6, MAF, NFIA, BNC2, DUSP5, KCNJ2, LRRC17, HSD17B14, S1PR2, SLC33A1, PARP9, MSX1, IFIT2, PLXDC2, LRRC58, RUNX1,
ZFP36L1, MOXD1, TBC1D2B, OAS3, NAV2, TRIM25, MIA3, TGM2, NOTCH2NLA, CRACD, MOSPD1, LRP4, CHRNA1, CNIH3, ZFAND5, TMEM38B, SLC7A14, CADPS2, SNHG32, ITPKB, GNPDA1, ASAH1, SLFN11, GRIA1, ANTXR2,
AP1AR, RECK, WASHC2A, C8orf44-SGK3, LOX, HSPA4L, DNAJB9, LCNL1, GREM1, OAS2, PEDS1, HTR2A, TRIM69, RASSF3, ODR4, SCPEP1, GPRC5B, RABEP1, GUCY1A2, CILP, MX2, PPM1H, SLC25A13, P4HA2, ANTXR1,
GXYLT2, SLC27A3, TRIB2, PLPP3, BBC3, CLDN11, THEM6, RAB3IL1, MATN2, XBP1, BEST1, NHLRC3, ESF1, COBLL1, EPB41, C1orf198, RP11-106M3.2, DYRK2, NSMAF, RNF145, CDKN1C, MAFB, SOAT1, CYP3A7, RARRES2,
TRIM14, HERC6, ADAM17, XAF1, VCAM1, TSPAN33, ZFYVE16, IQCN, PRDM8, FGF5, CCPG1, PNPT1, ARID5A, MFAP4, ABHD4, OSBPL8, TXNDC16, APCDD1, LIMS1, IFIT5, SELENOK, SLC1A3, ATF3, ADGRA2, TBC1D12

Study: GSE140110
